Organism: Homo sapiens
Source: Harmonizome dataset NIBR DRUG-seq U2OS MoA Box Gene Expression Profiles
Set type: drug perturbation
Association: gene-drug perturbation associations by differential expression of gene following drug perturbation
Measurement: gene expression by RNA-seq

Increased expression (13):
- CCT7 (chaperonin containing TCP1 subunit 7)
- MYDGF (myeloid derived growth factor)
- PSMC5 (proteasome 26S subunit, ATPase 5)
- P4HB (prolyl 4-hydroxylase subunit beta)
- SEC61A1 (SEC61 translocon subunit alpha 1)
- EIF4EBP1 (eukaryotic translation initiation factor 4E binding protein 1)
- SSR4 (signal sequence receptor subunit 4)
- RPL37A (ribosomal protein L37a)
- SELENOM (selenoprotein M)
- PRKG1 (protein kinase cGMP-dependent 1)
- ESAM (endothelial cell adhesion molecule)
- PYCR1 (pyrroline-5-carboxylate reductase 1)
- ZNF90 (zinc finger protein 90)

Decreased expression (3):
ZNF740, KLHL18, JPT1

Set: AC-96-OO08_1uM
Dose=1uM, cyclosporin A, Cyclophilin D Inhibitors;binds to cyclophilin;Cyclophilin modulator;Calcineurin inhibitor;Cyclphilin A Inhibitors targeting PPIA, PPID, PPP3CA, PPP3CB, PPP3CC, PPP3R1, PPP3R2 (Novartis, 5284373)
Link: https://pubchem.ncbi.nlm.nih.gov/compound/5284373
